Organism: Homo sapiens
Source: CM4AI KOLF21J CRISPRi Gene Perturbation Atlas, Harmonizome

Up-regulated genes (219):
MICU1, POSTN, MYOCOS, TMCO4, NUTM2E, HBA1, AMPD1, OR56B2, ENTPD3, OR13A1, RTF1, DDN, JMJD4, PHOX2A, FASTK, MAGED4, MYH13, MGP, SLC6A18, CCN5, ARVCF, FLNC, GCGR, SAG, CTXN3,
CDX1, OR2B6, ARMCX1, GJC2, CCDC185, TMEM156, LMX1A, DNAH12, TTC24, ERAP2, AKNAD1, FMNL3, WNT6, ISX, TTC9, RPL22L1, PHF24, ZBTB38, C1QTNF4, TMED5, PVRIG, CA1, PAG1, CNTFR, GABARAPL2,
CCDC17, C20orf204, IL17B, MIP, PRDM1, INTS11, ERVFRD-1, PRG3, SKOR2, CAMK2B, ENTPD4, GPR75, MSLN, VTCN1, LILRA6, OCSTAMP, STING1, CLDN14, PRKAR1A, LY96, SEMA3C, MCRIP1, ICAM2, GJB6, PPP1CC,
SLC22A25, IL5RA, CDK5R2, WNT3, SLC38A3, SFTPB, DICER1, ANXA8, CIMAP1C, ARMC9, SCIN, VAV1, ZBTB16, SH2D4B, FBXO40, POU2AF1, TMEM47, TAF7L, RGPD4, MGAM, ATP2B1, GSG1L2, ZCCHC17, SLC2A9, IHO1,
C4BPA, OR2A1, TRPM5, RAD51D, INSRR, PTPN7, KCNJ1, CCDC134, CDC20B, PKNOX2, GFI1, IL4, TRADD, FMO2, TIPE2, NTN3, ADISSP, GUCY1A1, CALM3, C10orf120, TAS2R8, OVOL3, CABP4, C3orf22, SYT5,
FPR2, GPBAR1, SNAI2, ASIC3, KCNE2, COA7, ZCCHC12, CRABP2, FYRD1, GLYATL1B, LZIC, KCNRG, SUPT20HL1, NUTM2A, CACNB3, LHX2, ERP27, CBX8, CTXN2, HLX, MZT1, CNTN4, SAMD9, ATP2B3, GALNTL5,
DCLK1, CASQ1, PDE4C, H2BC3, PCDHA3, CIB3, FXYD3, SPDYC, CYP1A2, TEX101, CARD6, CTAGE15, DOK2, LOC124904942, HSD17B13, CD248, GLIPR1L1, NRN1, GLRB, CARD9, MESP2, ITGAL, SLX1A, CGRRF1, RPN2,
PSME2, CPZ, CATSPERD, TMPRSS7, STAB1, SLC35G5, MMP12, CLEC9A, TTLL3, KLHL41, KCNA7, CRACR2B, CD86, GPR55, CALHM3, CRHBP, HBZ, TF, OR10A2, ID2, LRRC74B, DNAJC3, OIT3, OTOS, CHMP1A,
KAZALD1, SASH3, ZBED6, KIF3B, GNAS, KCNS1, IQCF1, DNA2, RYR1, CXCR3, SLITRK1, ZNF395, ANKRD53, RASAL3, ERAS, FIBIN, VMA21, HTR2C, IRF7

Silenced gene: BAHD1
